Silenced gene: ZC3H11C
Species: Homo sapiens
Database: CM4AI KOLF21J CRISPRi Gene Perturbation Atlas, Harmonizome

Up-regulated genes (314):
A1CF, AANAT, ABCG4, ABHD1, ACADL, ACO1, ACP3, ADAM20, ADAMTS15, ADGRF3, ADGRL4, ADRA1A, AIPL1, AKR1B10, AKR7A2, ALB, ALOX12, AMH, ANKRD18B, AP2A2, APOA1, APOBEC4, ARHGAP15, ARHGAP21, ARHGAP26,
ATP5MF, BBS12, BCL2L12, BEAN1, BHLHE41, BKGD, BMP8B, BSN, BTBD2, C1QTNF3, C3orf49, CACNA1G, CAMTA2, CBX8, CCDC170, CCDC38, CCL22, CCNP, CD300A, CDC42EP5, CDH18, CDH22, CDH5, CDHR1, CDHR4,
CEL, CEND1, CENPI, CFAP126, CFAP52, CHD2, CIART, CLDN16, CLXN, CNR1, CNTN5, CNTN6, CNTNAP1, CRIP1, CRYGB, CSNK2A3, CTF1, CTSF, CYGB, CYP26A1, CYP2B6, CYTH4, DCDC2B, DDX39B, DEPDC1,
DLX4, DNAJB12, DRAP1, DSG3, EDNRB, EFHB, EMP1, EPHA5, ERFE, F11R, F13A1, FAM163A, FAM167B, FAM209B, FAM228A, FBXL22, FGF13, FSHR, GALR3, GAS2L2, GCDH, GJA5, GJB3, GNG3, GOLGA8K,
GPALPP1, GPAT2, GPRASP1, GREM1, GREP1, GSDMA, GSTT2, GTSF1, H2BC26, HAPSTR2, HCST, HLA-DQA1, HLA-G, HMGCLL1, HNRNPA1L2, HSD11B1, HSPB2, HTR6, IGFL4, IL1RAPL2, IL2RB, IL5, INHBA, INHBB, INKA2,
INSC, INSYN1, IP6K3, ITIH4, ITLN2, KCNJ2, KCNMB1, KDM4B, KLHL33, KLK7, LACTBL1, LHX1, LOC124902436, LOC124904542, LRRC38, LY6G5C, MAGIX, MAPK15, MAT1A, MDGA1, MED11, MEIOB, MICAL2, MINAR1, MLIP,
MLKL, MMP10, MMP2, MRPL44, MSANTD1, MUC1, MUC16, MYEOV, MYH11, MYMK, MZB1, NAA11, NACC2, NBPF10, NBPF19, NELL1, NEUROD2, NKD2, NOXO1, NPAS4, NPIPA6, NSG2, NSMF, NUCB1, NUFIP2,
NWD1, OLIG2, OPRM1, OR4D1, OR4M2, OR51B5, OR52A5, OR56A3, OR56B2, OTOA, OTOF, OXTR, PADI3, PAQR6, PCDHA5, PCDHB6, PCDHGA11, PCSK1, PDYN, PF4V1, PFN2, PIERCE2, PLA2G12B, PLA2G2A, PLA2G5,
PLAU, PLEKHN1, PNMA6F, PNPLA7, POSTN, POU2AF1, POU6F2, PPEF2, PPM1L, PPP1R9B, PRAP1, PRKAA2, PRKCD, PRXL2A, PTGS1, PXT1, QRFPR, RASGRP3, RASL11A, RBM20, REELD1, RENBP, RFPL2, RGPD5, RHBDL1,
RHCE, RHOV, RNASE1, RND1, RNF17, RPL3, RTBDN, RUBCNL, SALL1, SCUBE3, SERTM2, SEZ6L, SFTPD, SH3TC2, SHISA8, SHISAL1, SHOC2, SLA, SLC10A4, SLC16A6, SLC1A2, SLC22A10, SLC26A4, SLC35F6, SLC4A8,
SLC5A12, SLC7A11, SMCO2, SMIM10L1, SMIM14, SMIM38, SOCS5, SOX7, SPAAR, SPAG8, SPHK2, SPNS2, SPON2, SPRR2F, SPX, SRGAP2, ST8SIA6, STK24, STKLD1, STX11, SULT2A1, SYCE3, TAS1R1, TAS2R31, TBL1X,
TEDC1, TEX22, TEX46, TEX52, TEX53, TLCD2, TLR4, TMBIM4, TMPRSS12, TPPP, TSLP, TSPOAP1, UCN, UGT1A8, VARS2, VMAC, WARS1, WDR49, WDR64, WIF1, WNK4, ZC3H12C, ZC3H7B, ZCCHC18, ZDHHC20,
ZEB2, ZFPL1, ZMYND15, ZNF121, ZNF17, ZNF396, ZNF430, ZNF441, ZNF502, ZNF510, ZNF658, ZNF703, ZNF792, ZNF799
